Organism: Homo sapiens
Source: CM4AI KOLF21J CRISPRi Gene Perturbation Atlas, Harmonizome

Up-regulated genes (241):
ABCA8, ABRA, ACVR1C, ADAP1, ADGRG1, AIPL1, AKNAD1, ALDH1L1, ALPG, ALX4, AMBP, ANAPC16, ANKRD55, ANKRD60, ANKRD62, ANTXR1, ANXA10, ANXA8, ARHGAP30, ASB17, ASB9, ATP2B3, B3GNT3, BHLHE41, BSND,
BTNL9, C1GALT1C1L, C1orf146, C2orf78, CALHM2, CATSPERD, CCDC86, CD164L2, CD8A, CFAP276, CHRND, CIMIP4, CLDN23, CNTFR, COL19A1, COL22A1, CORO6, COX6A2, COX7B2, COXFA4L3, CRAT, CSTA, CSTL1, CXCL16, CXCL2,
CXCR6, DCAF17, DCST1, DDN, DMRT1, DMRTB1, DNAAF1, DNAH12, DNAH8, DPEP1, DRC5, EDAR, EFCAB3, EFCAB9, ERCC6, ESPNL, ETV3L, EZHIP, F2RL1, F7, FAM167B, FAM180B, FAM86B2, FAM90A26, FGF7,
FGF8, FLT3, FOLR2, FOXR1, FUOM, FXYD3, GABRB1, GATC, GATM, GCSAM, GFI1B, GNAT1, GOLGA6A, GOLGA6B, GOLGA6C, GPN1, GPR34, GPR37L1, GRIN3A, H2BW2, H3C14, HDC, HES3, HINT2, HSFX3,
IMPG1, IZUMO4, JAML, KASH5, KCNA7, KHDC3L, KIF12, KLHL3, KLK6, KLK7, KRT222, LEAP2, LOC124900192, LRIG3, LRRC4, LYPD5, MAB21L3, MEIS1, MILR1, MINAR1, MIXL1, MOGAT3, MSANTD1, MSMP, MT1M,
MYH4, MYOC, NAT16, NBPF20, NEURL1B, NKPD1, NLRP1, NOL11, NR2E3, NT5C1A, NTSR1, NXPH3, OAS2, OR14A2, OR52A5, OR52E5, OR52H1, OR8B12, OTP, OXER1, P2RY8, PABPC1L2A, PADI4, PANO1, PCDHAC2,
PCDHGA4, PCP4, PDCD1LG2, PECAM1, PI4K2A, PLAAT1, PLXNB1, PNLIPRP2, POLL, POSTN, PPP1R3C, PRB2, PRM1, PRSS50, RAB27B, RAB29, RAD51AP2, RBBP8NL, RBPJL, RD3, RFK, RHOJ, RPS17, RSPH10B2, RXFP1,
RXFP2, SAG, SAMD15, SERPINB8, SERTAD4, SETD4, SH3TC1, SIM1, SLA2, SLC10A2, SLC22A1, SLC22A5, SLC22A6, SLC23A1, SLC2A7, SLC30A1, SLC35G1, SLC35G5, SLC6A20, SMIM31, SMPD1, SMPD3, SMTNL2, SNED1, SOD3,
SOWAHD, SPDYE12, SPDYE6, SRGN, ST18, SUN3, TCAP, TEX29, TF, THRSP, TMEM53, TMPRSS12, TMPRSS3, TNFSF15, TNNC1, TPTE, TRIM55, TTC16, TTC36, TUBB8, TYW3, UBA2, UBE2L5, UBXN10, UPF3B,
UXS1, VCX3A, WDR93, WTAP, XIRP2, ZAR1, ZBTB33, ZBTB7C, ZC3H11B, ZNF208, ZNF266, ZNF365, ZNF541, ZNF563, ZNF773, ZNF804B

Silenced gene: NMT2
